Silenced gene: IKZF2
Species: Homo sapiens
Database: CM4AI KOLF21J CRISPRi Gene Perturbation Atlas, Harmonizome

Up-regulated genes (250):
ADAMTSL5, ADGB, ADIG, ALKBH5, ALOXE3, ANAPC11, ANKK1, ANXA13, APLF, APOD, APOF, ARHGAP18, ARHGDIB, ARMS2, ATP2B3, AVPR1B, AZIN2, B3GALT2, BOLL, C17orf113, C1orf105, C1orf162, C3orf22, CACNG3, CALR3,
CAPN14, CCDC13, CCDC154, CCDC42, CCDC6, CCDC87, CCDC9B, CD69, CDC14C, CEP83, CFAP184, CFAP206, CHCHD6, CIDEA, CIMAP2, CIPC, CLEC6A, CNOT3, COPZ2, COX6A2, CPSF4L, CRACD, CREBBP, CRYBB3, CRYGA,
CSDC2, CSNK2A3, CXCR6, CYP1A2, CYP2J2, DCAF10, DCDC2B, DGAT2L6, DGKB, DIPK1C, DLD, DLX3, DMRT1, DNAH14, DNAH8, DSTYK, DUSP8, DYNLRB2, EBI3, EBLN1, EEF1B2, ESRP1, F7, FAM167B, FAM240A,
FBN1, FBXW10, FKBP10, FNDC8, FOLR1, FOXP3, G0S2, GAS2L2, GDF6, GDF9, GDNF, GFAP, GH2, GLP2R, GNRHR, GPR21, GPR26, GPRC5A, GYPB, H2AC1, H2BC15, HBM, HEPN1, HIGD2B, HIVEP2,
HMGN3, HS3ST6, HS6ST1, HUS1B, IAH1, IFNK, IGSF11, IHO1, IKZF5, IL2RA, INTS14, IRX5, ITGBL1, KCNA6, KCNC2, KDM4B, KLHL6, KRT15, KRT72, LDHC, LEF1, LHX2, LMNTD1, LMNTD2, LOC107986837,
LOC124904542, LPIN1, LRRC58, LRRTM2, LYNX1, MAEL, MAP6D1, MAPK3, MBOAT4, MOBP, MORC1, MRPL13, MSMP, MYZAP, NAP1L4, NEURL3, NGB, NKX6-2, NMUR2, NPC1L1, NUGGC, NUTM2F, OASL, ODAD2, OIT3,
OPRK1, OR2T8, OR5A1, OSTN, OTOR, P2RX3, P2RY2, PAX4, PCCA, PCDH12, PCDHB7, PCYT1A, PDZRN4, PIGZ, PKD2L1, PLAAT4, PLEKHS1, POGK, PON1, POTEI, PPARA, PPBP, PPP3CC, PRR22, PRTN3,
PSPN, PTGDR2, PTPN22, PXDC1, RAI2, RGS22, RPL14, RXFP2, SCN5A, SERPINC1, SH2D6, SHOX, SLAMF1, SLC11A1, SLC16A12, SLC22A10, SLC2A5, SLC30A9, SLC34A3, SLC36A2, SLC49A4, SLC4A1, SLC6A13, SLC8A3, SMG7,
SNAI2, SNAPC5, SPIB, SPINT3, SPON2, SSX2IP, ST6GAL1, ST6GALNAC1, SULT1A4, SYS1, TACSTD2, TAF7L, TAGAP, TBATA, TDO2, TERF1, TEX101, TEX13B, TFAP2A, TGM4, THEM5, TIMMDC1, TLE7, TLR1, TMC3,
TMEM156, TMEM179, TMEM215, TMEM52B, TMPO, TMPRSS12, TMPRSS3, TMPRSS7, TNFRSF9, TNFSF15, TOPORS, TRMT10A, TRPV5, UBE2N, UCN, URGCP, USH1G, VSTM1, ZC2HC1B, ZDHHC14, ZFP57, ZNF174, ZNF705G, ZNF843, ZSWIM9
